Set: STAT1 KO MOUSE GSE33057 CREEDSID GENE 1529
Species: Mus musculus
Database: Enrichr library TF Perturbations Followed by Expression
Study: GSE33057
Set type: genes differentially expressed after knockdown, knockout, mutation or overexpression of the named gene
Resource: http://www.ncbi.nlm.nih.gov/geo/

Up-regulated or higher (246):
Abcg1 Abhd1 Abracl Ackr3 Adat2 Adi1 Akap4 Aldh1a2 Arap1 Arhgap25 Asb4 Ascl1 Axin2 Batf3 Bcas1 Bfsp1 Birc5 Blvrb Bpnt2 C1qa C1qc C1ql1 Casp8ap2 Cbr1 Ccdc90b
Ccin Ccl3 Ccl4 Ccne2 Ccng2 Cd5l Cd82 Cdca7 Cep55 Chek1 Chrm1 Cks1b Cks2 Cldn11 Cmklr2 Cnksr3 Cnot7 Col18a1 Col1a1 Col1a2 Col3a1 Cox7c Ctdsp1 Ctsh Ctss
Cxcl12 Dck Depdc1b Depdc7 Dera Dhfr Dio3 Dlx1 Dlx2 Dlx5 Dmrt2 Dnph1 Dscc1 Dusp12 E2f2 Edar Efcab7 Eme1 Emp1 Entpd2 Epha3 Esco2 Exo1 F11r Fabp4
Fabp5 Fam111a Fam168a Fam32a Fbln1 Fbln2 Fbp1 Fbxo30 Fbxo5 Fcgr4 Fgd2 Fgd5 Fgfr1op2 Fign Foxc1 Frg1 Fxyd1 Fzd1 Gas1 Gbx2 Ghrh Gins4 Glycam1 Gmnn Gp2
Gpr17 Greb1 Gsx2 Gtse1 H1f5 H2ac15 H2bc18 Hdac1 Hddc3 Hebp1 Hells Hexb Hmgb2 Hmgn5 Hs3st4 Hyi Igf2 Igf2bp2 Ints13 Isl1 Itga11 Itih3 Jag1 Kcna5 Kcnn1
Kdm2a Kif20b Klf4 Kras Krtap3-2 Lhfpl3 Lhx8 Lims2 Lpar1 Lratd1 Lrr1 Lrrc17 Lrrc27 Lum Masp2 Matn4 Mgarp Mgp Mis18a Ms4a7 Mtfr2 Mthfd2l Mycl Myh7 Nedd1
Neurog2 Nkx2-1 Nkx2-2 Nkx6-2 Noxo1 Npy2r Nsl1 Nupr1 Nusap1 Ocel1 Oip5 Otor P2ry6 Paip1 Paqr6 Paqr7 Pdgfra Pf4 Pi4k2b Plekhb1 Plin2 Plvap Pnpla3 Pou3f2 Pou6f2
Ppwd1 Cap1 Rasl12 Rbm45 Rbp1 Resp18 Rfc4 Rfxank Rhcg Rnaseh2a Rnd3 Rpa3 Rps27a Rxrg Sap30 Sapcd1 Sapcd2 Selenop Serpinh1 Sfrp1 Sgo1 SGO2 Spp1 Slc10a4 Slc16a3
Nat2 Slc4a7 Slc5a7 Slitrk6 Smad7 Smc4 Snx20 Sox10 Sox11 Sox13 Sp1 Sp8 Sp9 Spa17 Sult6b1 Szrd1 Tafa1 Tfap2c Tgds Tgfbi Tlx2 Tmem87a Tmtc4 Tnfaip8 Tox3
Tpmt Trem2 Trim36 Trim59 Ttc32 Tusc1 Tyrobp Uhrf1 Upb1 Usf1 Vegfc Vtn Wdr86 Ythdf2 Zfand4 Zfhx3 Zfp69 Zic1 Zic2 Zic3 Zic4

Down-regulated or lower (259):
Rasgrp1, Plxnd1, Fam181a, Slc25a22, Rgs13, Fam174b, Frrs1l, Maff, C2cd4b, Relt, Dkk2, L1cam, Pcca, Crtac1, Unk, Stxbp2, Cyb5r1, Ccnb1ip1, Cacna1g, Tmcc2, Srxn1, Tec, Nr4a3, Sidt1, Nsmf, Mtmr7,
Id3, Per1, Ostn, Adcy3, Pcdh20, Rgs2, Colgalt1, Dlg4, Rgs11, Hspa1b, FUT10, Nrn1, Icam5, Peg10, Pcsk1, Ogdh, Rad23a, Satb1, Tsku, Pygb, Nomo1, Entpd6, Ccn1, Kcns1, Nwd2,
Hunk, Cort, Ltk, Robo3, Wif1, Fos, Osbp2, Actb, Rrp7a, Hip1r, Dhrs3, Pygo2, Gpr6, Sesn2, Tamalin, Gstm1, Ccno, Gnpda1, Kcnj4, Necab1, Nrip3, Sowahb, Crym, Hspb3, Apba1,
Inhba, Gstm3, Adam11, Ccdc184, Gls2, Col2a1, Itpka, Spsb3, Agpat5, Gdpd2, Arv1, Ccn2, Casp3, Dio2, Wfdc3, Ppp1r15a, Cttn, Islr2, Pcsk9, Aox1, Csrnp1, Sord, RNA28S5, Bfsp2, Rnf166,
Syt5, Ptprn, Ddx3y, Dapk2, Mcoln1, Rgs4, Lrp1, Fstl4, Slc7a3, Adcy5, Cox6a2, Rasip1, Frmpd3, Ddit4l, Omg, Klf14, Tuba4a, Junb, Gabrb1, Alkal2, Egr4, Atp1a2, Lrrc73, Tyk2, Pdlim3,
Ephx1, Pgm2, Wdr90, Trib1, Faah, Ddn, Kcna1, Sptbn2, Crisp1, Tmem120b, Trib3, Fosl2, Hopx, Clcn7, Sv2a, Nr4a1, Slc22a17, Snhg3, Ube2ql1, Adora1, Cacna1a, Gpr26, Hspb8, Rundc1, Ccl19,
Iffo2, Tyro3, Scg2, Tmc4, Blnk, Opn3, Sptan1, Klf9, Saraf, Herc2, Nrp1, Fibin, Cpt1c, Stac, Tmc7, Scn1b, Atp6ap1, Psap, Lrrc55, Rps6ka2, Rgs7, Mlip, Gtpbp2, Grem2, Egr2,
Gmip, Tent5a, Hapln1, Popdc3, Spink2, Cpne7, Popdc1, Ndrg4, Uts2b, Entrep2, Cdh6, Abcb10, Hpcal4, Gdf15, Rab3b, Slc26a4, Scn8a, Crhbp, Atp6v1b2, Atf3, Plcd3, Pcdh17, Sik1, C2cd4a, Arih2,
Tmem121b, Arid5a, Actn2, Gatm, Dok5, Pla2g7, Slc6a17, CLCA3P, Prmt8, Slco1c1, Spred3, Adcyap1, Gng4, Npas4, RPS4XP3, Cartpt, Eno2, Gdi1, St8sia5, Fhod3, Gdf10, Kbtbd11, Acan, Ppox, Fads1,
Ddr2, Nptx2, Gys1, Fbxo2, Caskin1, Spag4, Nrsn1, Pakap, Cpb1, Ddb1, Dctn5, Fosb, Ttr, Slc7a8, Meg3, Rps6, Bmp3, Ptprg, Adgra1, Sln, Entrep1, Sult2b1, Tenm2, Bdnf, Prpf8,
Pld3, Adamts15, Grin1, Slc16a14, Epha10, Arc, Plekhb2, Pdyn
